# MK-8353_LS 180

Organism: Homo sapiens
Source: Harmonizome dataset Tahoe Therapeutics Tahoe 100M Perturbation Atlas
Set type: drug perturbation
Association: gene-drug perturbation associations by differential expression of gene following drug perturbation
Measurement: gene expression by RNA-seq

MK-8353 perturbation in LS 180 cell line (Tahoe Therapeutics)

Increased expression (100):
- SLC12A2 (solute carrier family 12 member 2)
- HSP90AA1 (heat shock protein 90 alpha family class A member 1)
- HSP90B1 (heat shock protein 90 beta family member 1)
- MYO1E (myosin IE)
- EXT1 (exostosin glycosyltransferase 1)
- ATP1B1 (ATPase Na+/K+ transporting subunit beta 1)
- LMO7 (LIM domain 7)
- AFF1 (ALF transcription elongation factor 1)
- GMDS (GDP-mannose 4,6-dehydratase)
- PDIA3 (protein disulfide isomerase family A member 3)
- MARCHF3 (membrane associated ring-CH-type finger 3)
- ATP2B1 (ATPase plasma membrane Ca2+ transporting 1)
- NEBL (nebulette)
- MBNL1 (muscleblind like splicing regulator 1)
- PTPRK (protein tyrosine phosphatase receptor type K)
- MED13 (mediator complex subunit 13)
- PPP3CA (protein phosphatase 3 catalytic subunit alpha)
- ZSWIM6 (zinc finger SWIM-type containing 6)
- UNC13B (unc-13 homolog B)
- RPS8 (ribosomal protein S8)
- AKAP13 (A-kinase anchoring protein 13)
- DSPP (dentin sialophosphoprotein)
- TGFBR3 (transforming growth factor beta receptor 3)
- TTC3 (tetratricopeptide repeat domain 3)
- SIK3 (SIK family kinase 3)
- B2M (beta-2-microglobulin)
- CRY1 (cryptochrome circadian regulator 1)
- ENO1 (enolase 1)
- MUC13 (mucin 13, cell surface associated)
- LOC102724023 (glutamine amidotransferase class 1 domain containing 3B)
- GOLGB1 (golgin B1)
- MT2A (metallothionein 2A)
- FAT1 (FAT atypical cadherin 1)
- PARD3B (par-3 family cell polarity regulator beta)
- RPS2 (ribosomal protein S2)
- SOX9 (SRY-box transcription factor 9)
- RPL4 (ribosomal protein L4)
- NAB1 (NGFI-A binding protein 1)
- EEF1A1 (eukaryotic translation elongation factor 1 alpha 1)
- HSPA8 (heat shock protein family A (Hsp70) member 8)
- CRIM1 (cysteine rich transmembrane BMP regulator 1)
- TPM3 (tropomyosin 3)
- SPDYA (speedy/RINGO cell cycle regulator family member A)
- PRG2 (proteoglycan 2, pro eosinophil major basic protein)
- KLF5 (KLF transcription factor 5)
- ARHGAP42 (Rho GTPase activating protein 42)
- GAREM1 (GRB2 associated regulator of MAPK1 subtype 1)
- LGALS3 (galectin 3)
- LGR4 (leucine rich repeat containing G protein-coupled receptor 4)
- FAM107B (family with sequence similarity 107 member B)
- TMC5 (transmembrane channel like 5)
- HSPD1 (heat shock protein family D (Hsp60) member 1)
- SGMS2 (sphingomyelin synthase 2)
- RAPGEF2 (Rap guanine nucleotide exchange factor 2)
- SVIL (supervillin)
- BTBD9 (BTB domain containing 9)
- DNAJA1 (DnaJ heat shock protein family (Hsp40) member A1)
- SPATA13 (spermatogenesis associated 13)
- TNFRSF21 (TNF receptor superfamily member 21)
- PDIA6 (protein disulfide isomerase family A member 6)
- HIVEP2 (HIVEP zinc finger 2)
- SON (SON DNA and RNA binding protein)
- EGFR (epidermal growth factor receptor)
- TPM4 (tropomyosin 4)
- CD55 (CD55 molecule (Cromer blood group))
- NCEH1 (neutral cholesterol ester hydrolase 1)
- PITPNC1 (phosphatidylinositol transfer protein cytoplasmic 1)
- SPTAN1 (spectrin alpha, non-erythrocytic 1)
- CADPS2 (calcium dependent secretion activator 2)
- DSTN (destrin, actin depolymerizing factor)
- INTS6 (integrator complex subunit 6)
- WHRN (whirlin)
- ERRFI1 (ERBB receptor feedback inhibitor 1)
- MT1E (metallothionein 1E)
- PPP1R15A (protein phosphatase 1 regulatory subunit 15A)
- DUSP16 (dual specificity phosphatase 16)
- EGLN3 (egl-9 family hypoxia inducible factor 3)
- TBC1D8 (TBC1 domain family member 8)
- OGDH (oxoglutarate dehydrogenase)
- RPL21 (ribosomal protein L21)
- RPL17-C18orf32 (RPL17-C18orf32 readthrough)
- RND3 (Rho family GTPase 3)
- ASPH (aspartate beta-hydroxylase)
- KTN1 (kinectin 1)
- PTPRB (protein tyrosine phosphatase receptor type B)
- LURAP1L (leucine rich adaptor protein 1 like)
- FOSB (FosB proto-oncogene, AP-1 transcription factor subunit)
- TFF1 (trefoil factor 1)
- HBEGF (heparin binding EGF like growth factor)
- ETS2 (ETS proto-oncogene 2, transcription factor)
- AKAP9 (A-kinase anchoring protein 9)
- ACTG1 (actin gamma 1)
- CATSPERB (catsper channel auxiliary subunit beta)
- HM13 (histocompatibility minor 13)
- DNAJC3 (DnaJ heat shock protein family (Hsp40) member C3)
- TRIM2 (tripartite motif containing 2)
- MYL6 (myosin light chain 6)
- RPS6 (ribosomal protein S6)
- DNAJC5 (DnaJ heat shock protein family (Hsp40) member C5)
- SMAD2 (SMAD family member 2)

Decreased expression (100):
HSPA5 PTMA ANXA2 NPSR1 TNS4 TMSB10 TNFRSF10B SLC7A11 FAM13A NDRG1 CEMIP GPHN GPRC5A RNF43 EPCAM FLNB MDM2 NCOR1 MED13L ANKRD11 RBM39 PNISR GAPDH KDM3A ZNF292
H1-0 WDR45B FERMT1 FNBP1L RAB3GAP1 EEF2 MUC6 RBPJ PPP2R2A RNF145 PUM2 NALF1 WAC PPARG NFIA MARCHF6 SBF2 SCD HSD17B12 GARS1 BIRC6 TNKS ZMYM2 ZFAND3 CD46
USP3 KRT18 CCNY AFDN S100A6 SETD5 UBA6 RAB1A NF1 STRN3 GREB1L TPT1 PAN3 DLG1 APBB2 COG5 EXOC1 HMGA1 CTNNB1 ARID4B PIGR SREK1 OLA1 KRT8 CNOT1
MARK3 PTPN12 OGA GSK3B KMT2E TAF1D ITGB4 MSI2 RLF S100P RFX7 BRWD1 CDC42BPA CNOT2 ITFG1 ERO1A RAD21 TM9SF3 IARS1 ARFGEF2 GRIN2B TBL1XR1 WDFY3 INSIG1 UBE2D3
